Gene list: CRCGN011_HEPG2_24H:A06
Species: Homo sapiens
Database: Harmonizome dataset Carcinogenome Chemical Perturbation Carcinogenicity Signatures
Description: DMSO perturbation at 24 h in HEPG2 (Carcinogenome)
Set type: small molecule perturbation
Association: gene-small molecule perturbation associations by differential expression of gene following small molecule perturbation
Measurement: gene expression by L1000 assay

Increased expression (120):
- CIAO3 (cytosolic iron-sulfur assembly component 3)
- PLS1 (plastin 1)
- UBQLN2 (ubiquilin 2)
- INPP4B (inositol polyphosphate-4-phosphatase type II B)
- E2F2 (E2F transcription factor 2)
- P4HTM (prolyl 4-hydroxylase, transmembrane)
- PPARG (peroxisome proliferator activated receptor gamma)
- ADGRE5 (adhesion G protein-coupled receptor E5)
- PNKP (polynucleotide kinase 3'-phosphatase)
- TLR4 (toll like receptor 4)
- NUDT9 (nudix hydrolase 9)
- GFOD1 (Gfo/Idh/MocA-like oxidoreductase domain containing 1)
- PLEKHJ1 (pleckstrin homology domain containing J1)
- NOSIP (nitric oxide synthase interacting protein)
- TIAM1 (TIAM Rac1 associated GEF 1)
- ZDHHC6 (zDHHC palmitoyltransferase 6)
- IQGAP1 (IQ motif containing GTPase activating protein 1)
- SNAP25 (synaptosome associated protein 25)
- CLPX (caseinolytic mitochondrial matrix peptidase chaperone subunit X)
- RXYLT1 (ribitol xylosyltransferase 1)
- NNT (nicotinamide nucleotide transhydrogenase)
- MEST (mesoderm specific transcript)
- UBE3C (ubiquitin protein ligase E3C)
- PCBD1 (pterin-4 alpha-carbinolamine dehydratase 1)
- SRC (SRC proto-oncogene, non-receptor tyrosine kinase)
- SHC1 (SHC adaptor protein 1)
- PDLIM1 (PDZ and LIM domain 1)
- FASTKD5 (FASTK mitochondrial RNA regulator 5)
- BAD (BCL2 associated agonist of cell death)
- NFATC4 (nuclear factor of activated T cells 4)
- DENND2D (DENN domain containing 2D)
- FOXB1 (forkhead box B1)
- CCNF (cyclin F)
- FNDC3B (fibronectin type III domain containing 3B)
- HMOX1 (heme oxygenase 1)
- PGRMC1 (progesterone receptor membrane component 1)
- CPSF4 (cleavage and polyadenylation specific factor 4)
- SQOR (sulfide quinone oxidoreductase)
- CCDC86 (coiled-coil domain containing 86)
- CYFIP1 (cytoplasmic FMR1 interacting protein 1)
- CSF2RB (colony stimulating factor 2 receptor subunit beta)
- RHD (Rh blood group D antigen)
- CASP3 (caspase 3)
- DUSP14 (dual specificity phosphatase 14)
- POLR1A (RNA polymerase I subunit A)
- ANKRD10 (ankyrin repeat domain 10)
- ZBTB11 (zinc finger and BTB domain containing 11)
- SLC25A4 (solute carrier family 25 member 4)
- MICAL3 (microtubule associated monooxygenase, calponin and LIM domain containing 3)
- SGTA (small glutamine rich tetratricopeptide repeat co-chaperone alpha)
- CADM4 (cell adhesion molecule 4)
- GZMH (granzyme H)
- CACNG1 (calcium voltage-gated channel auxiliary subunit gamma 1)
- PRDM13 (PR/SET domain 13)
- SACM1L (SAC1 like phosphatidylinositide phosphatase)
- TTC21B (tetratricopeptide repeat domain 21B)
- SIX6 (SIX homeobox 6)
- TXNL4B (thioredoxin like 4B)
- ZNF155 (zinc finger protein 155)
- EGLN1 (egl-9 family hypoxia inducible factor 1)
- CASK (calcium/calmodulin dependent serine protein kinase)
- MED25 (mediator complex subunit 25)
- MTSS2 (MTSS I-BAR domain containing 2)
- ICE2 (interactor of little elongation complex ELL subunit 2)
- TXK (TXK tyrosine kinase)
- NISCH (nischarin)
- PHB1 (prohibitin 1)
- AFF3 (ALF transcription elongation factor 3)
- KIT (KIT proto-oncogene, receptor tyrosine kinase)
- PLCB3 (phospholipase C beta 3)
- BIRC2 (baculoviral IAP repeat containing 2)
- ZBTB7C (zinc finger and BTB domain containing 7C)
- DIRAS3 (DIRAS family GTPase 3)
- ALX4 (ALX homeobox 4)
- ASIC2 (acid sensing ion channel subunit 2)
- MORC3 (MORC family CW-type zinc finger 3)
- PHKB (phosphorylase kinase regulatory subunit beta)
- KLRF1 (killer cell lectin like receptor F1)
- CACNA1E (calcium voltage-gated channel subunit alpha1 E)
- ASCL2 (achaete-scute family bHLH transcription factor 2)
- BIN2 (bridging integrator 2)
- AGTR2 (angiotensin II receptor type 2)
- GAS2 (growth arrest specific 2)
- NAA15 (N-alpha-acetyltransferase 15, NatA auxiliary subunit)
- MTRF1L (mitochondrial translation release factor 1 like)
- POU4F1 (POU class 4 homeobox 1)
- OVGP1 (oviductal glycoprotein 1)
- ZNF37A (zinc finger protein 37A)
- SYTL3 (synaptotagmin like 3)
- TMEM147 (transmembrane protein 147)
- TOP2A (DNA topoisomerase II alpha)
- MBNL3 (muscleblind like splicing regulator 3)
- LOC122526780 (uncharacterized LOC122526780)
- ABCB11 (ATP binding cassette subfamily B member 11)
- ZMYM6 (zinc finger MYM-type containing 6)
- CFAP46 (cilia and flagella associated protein 46)
- RAPSN (receptor associated protein of the synapse)
- DNAI2 (dynein axonemal intermediate chain 2)
- AMELX (amelogenin X-linked)
- CASC3 (CASC3 exon junction complex subunit)
- RASSF8 (Ras association domain family member 8)
- ACOXL (acyl-CoA oxidase like)
- PTPN20 (protein tyrosine phosphatase non-receptor type 20)
- BTK (Bruton tyrosine kinase)
- PLA2R1 (phospholipase A2 receptor 1)
- FOXD2 (forkhead box D2)
- HOXA6 (homeobox A6)
- ABCA6 (ATP binding cassette subfamily A member 6)
- SOCS6 (suppressor of cytokine signaling 6)
- DOT1L (DOT1 like histone lysine methyltransferase)
- ZNF407 (zinc finger protein 407)
- ATG3 (autophagy related 3)
- CHN1 (chimerin 1)
- PRPF31 (pre-mRNA processing factor 31)
- GRAMD1B (GRAM domain containing 1B)
- KCNG2 (potassium voltage-gated channel modifier subfamily G member 2)
- KSR1 (kinase suppressor of ras 1)
- CRTAM (cytotoxic and regulatory T cell molecule)
- PHF24 (PHD finger protein 24)
- SCARB1 (scavenger receptor class B member 1)

Decreased expression (62):
- NT5DC2 (5'-nucleotidase domain containing 2)
- SCAND1 (SCAN domain containing 1)
- FABP5 (fatty acid binding protein 5)
- ZW10 (zw10 kinetochore protein)
- NR2F6 (nuclear receptor subfamily 2 group F member 6)
- LDHD (lactate dehydrogenase D)
- MRPS16 (mitochondrial ribosomal protein S16)
- C2CD5 (C2 calcium dependent domain containing 5)
- CD320 (CD320 molecule)
- PRCP (prolylcarboxypeptidase)
- NGRN (neugrin, neurite outgrowth associated)
- TM9SF2 (transmembrane 9 superfamily member 2)
- PPP2R3C (protein phosphatase 2 regulatory subunit B''gamma)
- GNAS (GNAS complex locus)
- CHIC2 (cysteine rich hydrophobic domain 2)
- PCNA (proliferating cell nuclear antigen)
- HIF1A (hypoxia inducible factor 1 subunit alpha)
- CIRBP (cold inducible RNA binding protein)
- CAB39 (calcium binding protein 39)
- MTFR1 (mitochondrial fission regulator 1)
- HACD3 (3-hydroxyacyl-CoA dehydratase 3)
- TCEAL4 (transcription elongation factor A like 4)
- ITGB1BP1 (integrin subunit beta 1 binding protein 1)
- AGL (amylo-alpha-1,6-glucosidase and 4-alpha-glucanotransferase)
- MAPK13 (mitogen-activated protein kinase 13)
- ENY2 (ENY2 transcription and export complex 2 subunit)
- TIMM10 (translocase of inner mitochondrial membrane 10)
- GOLT1B (golgi transport 1B)
- DYNLT3 (dynein light chain Tctex-type 3)
- GRWD1 (glutamate rich WD repeat containing 1)
- GDF15 (growth differentiation factor 15)
- HSD17B11 (hydroxysteroid 17-beta dehydrogenase 11)
- TM9SF3 (transmembrane 9 superfamily member 3)
- FOS (Fos proto-oncogene, AP-1 transcription factor subunit)
- FAIM (Fas apoptotic inhibitory molecule)
- LRRC41 (leucine rich repeat containing 41)
- SLC35F2 (solute carrier family 35 member F2)
- MOK (MOK protein kinase)
- LPGAT1 (lysophosphatidylglycerol acyltransferase 1)
- SLC16A2 (solute carrier family 16 member 2)
- FPGS (folylpolyglutamate synthase)
- LOC112694756 (uncharaterized LOC112694756)
- CPE (carboxypeptidase E)
- HNRNPAB (heterogeneous nuclear ribonucleoprotein A/B)
- ACLY (ATP citrate lyase)
- PRKX (protein kinase cAMP-dependent X-linked catalytic subunit)
- MTA1 (metastasis associated 1)
- CTSD (cathepsin D)
- SCHIP1 (schwannomin interacting protein 1)
- XPNPEP1 (X-prolyl aminopeptidase 1)
- NDUFV2 (NADH:ubiquinone oxidoreductase core subunit V2)
- DDIT4 (DNA damage inducible transcript 4)
- HAT1 (histone acetyltransferase 1)
- VAT1 (vesicle amine transport 1)
- HSPA1A (heat shock protein family A (Hsp70) member 1A)
- SEC24C (SEC24 homolog C, COPII component)
- IMPA1 (inositol monophosphatase 1)
- RBKS (ribokinase)
- SHMT1 (serine hydroxymethyltransferase 1)
- KIF14 (kinesin family member 14)
- SNRPF (small nuclear ribonucleoprotein polypeptide F)
- ASCC1 (activating signal cointegrator 1 complex subunit 1)
